NRAS DEPLETION - siRNA siMut10 human GSE12445 sample 1025
Homo sapiens, Enrichr library Gene Perturbations from GEO

Study: GSE12445
Set type: genes differentially expressed after knockdown, knockout, mutation or overexpression of the named gene
Resource: http://www.ncbi.nlm.nih.gov/geo/

Up-regulated or higher (262):
A2M, AARS1, ACAT1, ACOT13, ACSL3, ADAR, AKAP12, AKR1B1, AKR1C1, AKR1C2, ALDH9A1, ALG6, ANXA11, ANXA4, ARID5B, ARPC1A, ASNS, ASS1, ATIC, ATP5F1A, ATP5F1E, ATP5MF, ATP5PD, ATP6V0C, ATP6V0E2,
ATP6V1E1, ATP6V1F, ATRAID, B2M, BAG6, BEX3, BTBD3, BTN3A2, CAD, CALR, CAT, CAVIN3, CCL2, CCNG1, CCNI, CCT4, CD63, CD99, CDC25B, CFL1, CHCHD2, CKAP4, COPB1, COX4I1, COX6C,
COX7A2, COX8A, CTCFL, CTSA, CYP27A1, DAZAP2, DENND10, DHRS3, DSTN, DYNC1I2, DYNLRB1, ECH1, ECM1, EEF1A1, EEF1A1P9, EIF3E, EIF3L, EIF4A2, EIF4B, EIF4EBP1, ENTREP3, EPHX1, ERP29, ESD, ETFB,
FBXO7, FDFT1, FTH1, FTH1P5, FTL, FXR1, GABARAP, GARS1, GCLM, GGCT, GLO1, GLUL, GNPDA1, GPX4, GSS, GSTM3, GUSB, H3P6, HADHB, HIGD2A, HK1, HLA-A, HLA-C, HMGA1, HMGB1,
HMGCL, HMGN3, HSPA1A, HSPB1, HUWE1, IARS2, ICAM1, IDH1, IFI16, IFITM2, IL24, ISYNA1, ITGAE, ITM2B, JARID2, LAMP1, LAPTM4A, LBR, LGALS1, LGALS3, LMBRD1, LOC100505584, MAGED1, MARCKSL1, MCF2L,
MDH1, MFSD12, MIF, MKNK2, MMP2, MORF4L1, MORF4L2, MRPS33, MT1E, MT1F, MT1H, MT1HL1, MT1X, MT2A, MTCH1, MZT2A, NARS1, NBPF10, NBPF15, NCALD, NDUFA1, NDUFA3, NDUFAB1, NDUFB1, NDUFS2,
NDUFS5, NDUFS6, NFKBIA, NIPSNAP1, NME4, NNMT, NOP53, NPC2, NPIPA1, NPTX2, NQO1, NRDC, NUCKS1, OAZ1, OLFML2A, OTOR, PCBP1, PCDHGB3, PCOLCE, PEBP1, PFKM, PIR, PLOD3, PPT1, PRDX1,
PRDX4, PSAP, PSMA5, PSMA6, PSMB1, PSME2, PSMG2, PTTG1, PTTG1IP, QARS, RAB13, RBMS1, RETREG1, RLIM, RNF187, RNPEP, RPA3, RPL13A, RPL22, RPL23A, RPL27A, RPL3, RPL30, RPL36A, RPL39,
RPS11, RPS14, RPS16, RPS24, RPS27, RPS27A, RPS27L, RPS3A, RPS5, RPS7, RPSA, RXRG, S100A4, S100A6, SELENOW, SEPTIN9, SERPINA3, SERPINB6, SERPINH1, SKP1, SLC25A6, SLC35E2B, SLC7A5, SNAI2, SNRPD3,
SNX10, SNX17, SOD1, SQSTM1, SRPX, TAF10, TAPBP, TAX1BP1, TBCA, TKT, TMBIM6, TMED10, TMEM126B, TMEM14A, TMEM59, TMSB10, TNS3, TOMM6, TRIM28, TRIM9, TRMT112, TUBA1A, TXNRD1, UBB, UBE2E1,
UBE2V1, UQCR10, UQCRC2, UQCRFS1, UQCRH, UQCRQ, VAT1, VDAC2, VIM, VPS26A, VPS28, WARS1

Down-regulated or lower (338):
ENO1, SPRY2, BAMBI, CORO1C, ST3GAL5, SRP9, MRTO4, HIGD1A, SEMA3A, NT5E, XRCC5, FAM3C, SLC20A1, TAX1BP3, CAPN2, ARPC2, BUB3, HMGA2, EIF6, RPL35, NSA2, CLIC1, MRPL39, NUDC, ARL6IP1,
BZW1, GMNN, PRMT1, CAB39, PNRC2, RCAN1, KRT18, H3-3B, ODC1, NPM1, LOC100507328, GNB1, TUBB6, HNRNPA1, OLA1, SRM, LMNA, SMC4, PRC1, TNPO1, TSPAN13, RAP1B, STARD7, PTS, HSP90AA1,
HYI, GLRX2, PPP1CA, SEH1L, PHF10, HMGN1, RPL19, RPS6, PFDN2, SRSF9, GTF2A2, FSTL1, ZWINT, COPS3, HMGN2, CCNB1IP1, GNG12, EIF5, WDR1, RPL13, NRAS, PSMA1, TUBB4B, AP1S2, EIF2S3,
RAC1, CTSC, SNRPG, PLAUR, RPL34, GULP1, DLD, RPL17, SRSF1, TGFBI, POP7, PSMD2, CALM2, IFNGR2, TNFRSF12A, CCT5, UFC1, RAB5IF, TNC, CCT3, HAT1, HNRNPA1P10, GTF3A, TSC22D1, RPL21,
SFRP1, RPS4Y1, RND3, SLC25A15, EBNA1BP2, RPS4X, DRAP1, TPM1, TUBB3, B4GALT6, TUBB2A, RPLP2, MEA1, ZFP36L2, SLC39A6, NONO, LDHB, FAU, UBC, IPO5, ACTN1, RPL14, HSPD1, RPF1, BIRC2,
TMED5, EIF4A1, SLC25A5, TRIP13, RPL29, SRSF3, EIF1, EEF1G, ZNF706, FHL2, SNRNP25, NME1-NME2, RPL4, ADRM1, RPS21, COTL1, ACTB, CANX, CMC2, TRIOBP, RPS8, LRRC59, RPL36, LDHA, AURKA,
LPXN, PSMA7, RPS15A, RPL6, RBMX, MYOF, CSRP2, DDX39A, RPL37, UAP1, CCNB1, RPL7, APIP, ACTR3, RPS6KA3, ILF2, HSPA8, KIF14, DLK1, HSPE1, PFKP, MCM7, FUS, DNAJC7, PABPC3,
EHBP1, RHOC, CYCS, PSME3, EEF1B2, CCT6A, RAN, FNDC3B, PSMC5, SACS, MANF, PMP22, ZBTB38, STOML2, UBE2N, CYB5R3, RPL28, ARPC5L, CCT2, IMPDH2, CCDC86, TMSB4X, TIMM10, SERPINE2, BTF3,
RPS20, MYL12B, CAV1, TRAP1, RACK1, DPYSL2, ANXA2, MYBL1, CENPU, PCNA, ALDOA, YWHAQ, HNRNPH3, PSMD8, FBL, RPL11, HNRNPH1, TM9SF3, TM4SF1, RPL8, CDK1, EIF3G, HSP90AB1, ACTG1, PTMAP5,
PLAU, ARF1, PPA1, RBBP4, UBE2C, CAPRIN1, HJURP, TIMM13, RRM2, MGLL, SMS, MOK, IMPA1, PLP2, TUBA1C, MAPK6, TUBA1B, BLOC1S5, AUP1, EIF5A, SELENOT, SRSF2, RANBP1, RPS17, AXL,
MAPRE1, COPS6, TRPV2, TPX2, MRPL15, DHX9, TCEA1, TEX30, PSMC3, SET, HNRNPA3, WDR77, PSMD14, PIMREG, HNRNPM, PRMT5, C1QBP, ZWILCH, ACTR2, CDC20, PTPRF, RIC8A, TFRC, SETP4, CENPA,
EMG1, PYGB, PHLDA1, H2AZ1, CKAP2, SFPQ, CFAP298, FXYD5, FOLR1, MCM3, MAPK1IP1L, ASPM, SMAGP, PABPC1, CAP1, DDX21, ATP1B3, UBE2M, PPP1R14B, PBK, PSMC1, CIAO2B, LSM7, TMEM43, S100A10,
CTNNAL1, HNRNPAB, SPTSSA, PTBP1, PFN1, IRAK1, TUBG1, PITPNC1, TMEM158, H4C3, RPS3, U2AF1, ARPC5, PPIB, RPL18AP3, RPS23, RPL24, DDAH1, UBE2S, SPAG5, SLC25A32, ATP5MC1, ANXA1, ATP1A1, SLC38A2,
PARK7, TUBB, ECHS1, EIF3CL, TPM4, CD59, EIF4G2, NME1, PSMB7, PLK1, PTMA, YWHAZ, SLC25A3
